MYO1E
Homo sapiens, Harmonizome dataset LINCS L1000 CMAP CRISPR Knockout Consensus Signatures

myosin IE. This gene encodes a member of the nonmuscle class I myosins which are a subgroup of the unconventional myosin protein family. The unconventional myosin proteins function as actin-based molecular motors. Class I myosins are characterized by a head (motor) domain, a regulatory domain and a either a short or long tail domain. Among the class I myosins, this protein is distinguished by a long tail domain that is involved in crosslinking actin filaments. This protein localizes to the cytoplasm and may be involved in intracellular movement and membrane trafficking. Mutations in this gene are the cause of focal segmental glomerulosclerosis-6. This gene has been referred to as myosin IC in the literature but is distinct from the myosin IC gene located on chromosome 17. [provided by RefSeq, Jan 2012] (NCBI Entrez Gene Database, 4643)

Link: https://ncbi.nlm.nih.gov/gene/4643
Set type: gene perturbation
Association: gene-gene associations by differential expression of gene A following perturbation of gene B
Measurement: gene expression by L1000 assay

Increased expression (250):
SSBP2, CDCA4, OLFM1, SELENOP, TFPI, PRDX2, MGP, GATM, CLU, REEP1, RAD23B, CPE, INSIG1, NFATC3, TMT1A, SDC2, CPVL, LCP1, SRSF1, CST3, CCNA2, DMD, IMPA2, RBM3, PLK1,
RDX, GPC3, ADH1B, KIF20A, TAF9B, ASF1B, ID4, HHEX, DCK, RNASEH2A, CSRP3, SFTPC, RPA3, ASF1A, C7, CHRDL1, CDCA3, PBX1, F2R, LEPR, MAGT1, GUSBP3, SPC25, NR2F2, NEFH,
SLIT2, OIP5, F13A1, PRMT1, BMP4, SORL1, CDC20, LPCAT1, CDC42, HBB, ANOS1, ZNF652, FRZB, ACTB, FBXO5, GRB14, DCLK1, CDKN3, BIRC5, HACD3, CDKN2C, KLHL23, YEATS4, HOPX, POLE2,
PDE3B, RTN1, NPR3, FHL1, DAZAP2, PLEKHF2, ATAD2, TSPAN13, PEG3, SUB1, PRKCB, SOWAHC, LYZ, CTSC, NLGN4X, NFIB, GPM6B, DBF4, SORBS1, TRAM1, TMSB15A, GSTT1, RHOBTB3, GEMIN2, ALDH1A2,
COG7, HELLS, AKR1C2, CRIP2, TMEM100, LANCL1, LGALS13, PGC, NMU, C1orf174, SOBP, ARID4A, GTF2H2B, COMMD10, AKAP7, DLGAP5, SNX10, ENPP2, ITM2A, CADM1, MSMO1, CRLF1, SET, PTPRZ1, GPR37,
SERPINA3, NR2F1, KANK2, DMAC2L, CARHSP1, RAB20, LMO2, NELL2, TMBIM4, OSMR, STAT3, SCAMP1, PEX3, EPAS1, QKI, PIK3R1, HMGN5, TGFBR3, BMPR1A, AK4, PDIA3, GINS2, CPM, UQCRC2, SRP72,
TAGLN2, DLST, CDK1, CD36, AHR, CAPZB, RHOA, ARL6IP1, MECOM, GET1, GDE1, ST6GAL1, ADK, SFRP1, GLIPR1, SERPINB9, LMNB1, CTNNAL1, SEPTIN10, CDO1, DIO2, TMED7, TRMT5, IFRD2, EGR2,
FLRT3, STMN1, MPZL2, AMD1, GTF2I, CD99, AURKB, MARCHF7, LARS1, NQO2, ZNF468, PDZD2, TPM4, MEOX2, ABCA8, FLNA, CD302, TMEM267, IDE, HMGB1, ZNF207, PTCH1, GANAB, PLN, PRKRA,
PSMD10, LSM2, U2AF1, ZNF200, FASTKD3, SAP30, ATG5, RMI1, COQ2, PBK, KLF3-AS1, ARL5A, LIPT1, ASPM, NUDT21, TACC3, SAXO6, HS3ST1, ANP32B, ZNF44, B3GALNT1, CCL14, PTBP3, CARMIL1, RPS4Y1,
RPS6KA5, ID1, SYNGR3, FGL2, EXOC5, TSPAN7, HMGN1, PYROXD1, CRBN, ARPC5, DIXDC1, BARD1, RFC2, RNF167, NPIPB3, PNMA1, EIF4G1, PEX2, SLC22A4, MRPL42, POLE3, MYBL1, CDS1, TSPAN6, TMEM38B

Decreased expression (248):
CHAC1, IFI27, CA12, MX1, LCN2, INHBA, MYB, CDKN1A, ISG20, GREM1, CXCL8, GADD45A, NT5E, ECM1, SGK1, KLK10, STC1, TFF3, MICAL2, COL11A1, UBE2L6, IPO13, GPNMB, JMJD6, HTRA1,
KLK11, HSPH1, ATP6V1D, CCN2, GJA1, MVP, TFF1, DIPK1A, RND3, KRT14, SLC39A14, TNFRSF10B, LGALS4, IFI6, SIK1, CEMIP, RGS4, HMOX1, PRAME, BAMBI, NUPR1, THBS2, TRIM22, CDH17, IFRD1,
ADM, MUC2, PLS3, CTSD, TCN1, HERC6, TRIM29, MME, IRF7, TSPO, POU2AF1, CXCL1, RCAN1, MAP7, BIK, LRRC15, VEGFC, GSDMB, AEBP1, LXN, STAT1, TNFAIP3, RELB, H2BC5, LY96,
MZB1, STC2, MLPH, GAS6, CD9, AKT3, PTK2B, SIRPA, DDAH1, PITX3, GPX2, CAPN3, DNAJB2, DCT, TCIRG1, H2BC12, SWAP70, SPOCK1, MMP11, SH3BP4, GDF15, SULF1, COL9A2, PYCARD, NID2,
IKBKE, SCPEP1, IRF9, SCGB2A1, KIAA0930, PI3, ADAMTS1, S100A8, ISG15, PLAUR, GRN, IRS2, CCL20, PERP, COL5A2, CTBP2, CTSK, EPS8L2, SLC67A1, CD38, CD55, SCGB2A2, TSPAN4, ZC3H12A, CXCL11,
HSPA1A, BASP1, VEGFA, CLTB, SNAI2, STEAP1, MYO6, ALDH3B1, CEL, SERPINB2, PRTN3, TIPARP, BHLHE41, EPHA2, TPSAB1, SAT1, KRT5, LBH, RGS16, PLAAT3, NPEPL1, S100A9, PLPP2, LGALS3BP, PARP12,
TPM2, PLAAT4, SCGB1D2, PHLDA2, PLXNC1, ARHGEF2, S100A12, FTH1, NNMT, IER5, CXCL5, OAS2, CTSB, FHL2, BCL2A1, SPRR2B, RUBCNL, SLC35D1, SPON2, TXLNA, AREG, CEACAM7, SDC1, PLK2, TMPRSS2,
TPP1, GPR137B, CFB, ANXA13, CXCL9, OXTR, RFTN1, KRT15, ASS1, MX2, RTCA, LOXL1, PMEL, SLC7A5, TMEM158, IL1B, MAFF, MAGEA3, KRT6A, ENAH, TUFT1, COL6A2, TPST2, PPP1R15A, SP100,
RHCG, ATF3, COL6A3, P3H2, TAP1, WARS1, RBCK1, NCF1C, MT1X, ALCAM, IGF1R, C3, PLXNB2, PLAU, SPATA20, DNAJB1, SFRP4, NME3, NADSYN1, CYP27B1, CXCL10, MUC5B, AOC1, PRSS23, KRT81,
BGN, RPS27L, OAS1, IFIH1, EIF6, CLCN7, ABLIM1, NARS1, WIPI1, POPDC3, IGF2R, RIPK4, PSMB9, TSLIG3A, KRT6B, CDK5RAP3, PDZK1IP1, YPEL5, REG1A, MYH9, COL16A1, VGLL4, CEACAM6
